Organism: Homo sapiens
Source: Enrichr library LINCS L1000 Chem Pert
Set type: genes differentially expressed after treatment with a drug or compound
Resource: https://clue.io/

Up-regulated or higher (24):
DSG2 FLJ42627 TG JPT2 ADH5 ZNF839 PIP4K2A AURKB CROCC ZNF93 BTF3P11 DTNA LITAF COPS8 HAVCR1 ZNRF4 PRKX POLR1HASP KCNK5 DKFZP434A062 ZRSR2 SYNRG CASP1 INO80B

Down-regulated or lower (29):
- AAGAB (alpha and gamma adaptin binding protein)
- ABCB6 (ATP binding cassette subfamily B member 6 (LAN blood group))
- ADIPOR2 (adiponectin receptor 2)
- AMD1 (adenosylmethionine decarboxylase 1)
- ART3 (ADP-ribosyltransferase 3 (inactive))
- CACNA1I (calcium voltage-gated channel subunit alpha1 I)
- CAPN10 (calpain 10)
- CCNF (cyclin F)
- CDC16 (cell division cycle 16)
- CTAG2 (cancer/testis antigen 2)
- DNPH1 (2'-deoxynucleoside 5'-phosphate N-hydrolase 1)
- EFNA4 (ephrin A4)
- ELF4 (E74 like ETS transcription factor 4)
- ERBB2 (erb-b2 receptor tyrosine kinase 2)
- EVA1B (eva-1 homolog B)
- FAM149B1 (family with sequence similarity 149 member B1)
- GABBR1 (gamma-aminobutyric acid type B receptor subunit 1)
- GTPBP4 (GTP binding protein 4)
- GZMK (granzyme K)
- H3C11 (H3 clustered histone 11)
- KDM5A (lysine demethylase 5A)
- KIFBP (kinesin family binding protein)
- LYRM1 (LYR motif containing 1)
- NFKB2 (nuclear factor kappa B subunit 2)
- RPS6KA1 (ribosomal protein S6 kinase A1)
- RUVBL1 (RuvB like AAA ATPase 1)
- SLC5A6 (solute carrier family 5 member 6)
- SNHG20 (small nucleolar RNA host gene 20)
- STAT5B (signal transducer and activator of transcription 5B)

Gene list: CPC004 PC3 24H-dorsomorphin dihydrochloride-10.0
